Organism: Homo sapiens
Source: Enrichr library LINCS L1000 Chem Pert
Set type: genes differentially expressed after treatment with a drug or compound
Resource: https://clue.io/

Up-regulated or higher (70):
- AGRN (agrin)
- ITGB3 (integrin subunit beta 3)
- NUSAP1 (nucleolar and spindle associated protein 1)
- PHC1 (polyhomeotic homolog 1)
- DIMT1 (DIM1 rRNA methyltransferase and ribosome maturation factor)
- PRPF18 (pre-mRNA processing factor 18)
- SYNRG (synergin gamma)
- NR4A3 (nuclear receptor subfamily 4 group A member 3)
- PATJ (PATJ crumbs cell polarity complex component)
- ATP6V0A1 (ATPase H+ transporting V0 subunit a1)
- CCNF (cyclin F)
- DLEC1 (DLEC1 cilia and flagella associated protein)
- RASGRP2 (RAS guanyl releasing protein 2)
- CYP1A2 (cytochrome P450 family 1 subfamily A member 2)
- IFT81 (intraflagellar transport 81)
- IFI44L (interferon induced protein 44 like)
- CCND2 (cyclin D2)
- CDKL3 (cyclin dependent kinase like 3)
- ADAM17 (ADAM metallopeptidase domain 17)
- COLGALT2 (collagen beta(1-O)galactosyltransferase 2)
- NPBWR2 (neuropeptides B and W receptor 2)
- OGT (O-linked N-acetylglucosamine (GlcNAc) transferase)
- IGHM (immunoglobulin heavy constant mu)
- EPS8 (EGFR pathway substrate 8, signaling adaptor)
- AHCYL2 (adenosylhomocysteinase like 2)
- CSNK1A1 (casein kinase 1 alpha 1)
- TBC1D1 (TBC1 domain family member 1)
- APOBEC3A (apolipoprotein B mRNA editing enzyme catalytic subunit 3A)
- WSB1 (WD repeat and SOCS box containing 1)
- ACSF2 (acyl-CoA synthetase family member 2)
- EID1 (EP300 interacting inhibitor of differentiation 1)
- PMP22 (peripheral myelin protein 22)
- BMERB1 (bMERB domain containing 1)
- BMAL1 (basic helix-loop-helix ARNT like 1)
- STAMBP (STAM binding protein)
- NR2F6 (nuclear receptor subfamily 2 group F member 6)
- IL16 (interleukin 16)
- HFE (homeostatic iron regulator)
- ITPR2 (inositol 1,4,5-trisphosphate receptor type 2)
- TG (thyroglobulin)
- BCL6 (BCL6 transcription repressor)
- NABP2 (nucleic acid binding protein 2)
- CAT (catalase)
- MAPRE3 (microtubule associated protein RP/EB family member 3)
- NRP1 (neuropilin 1)
- DECR2 (2,4-dienoyl-CoA reductase 2)
- AFF1 (ALF transcription elongation factor 1)
- ATOSB (atos homolog B)
- TCF12 (transcription factor 12)
- RRN3 (RNA polymerase I transcription factor RRN3)
- TJP1 (tight junction protein 1)
- AOX1 (aldehyde oxidase 1)
- IGFALS (insulin like growth factor binding protein acid labile subunit)
- KLK13 (kallikrein related peptidase 13)
- BCKDHB (branched chain keto acid dehydrogenase E1 subunit beta)
- PSMB4 (proteasome 20S subunit beta 4)
- ITGA2B (integrin subunit alpha 2b)
- MTNAP1 (mitochondrial nucleoid associated protein 1)
- ITCH (itchy E3 ubiquitin protein ligase)
- IL17RC (interleukin 17 receptor C)
- FLJ20712 (uncharacterized FLJ20712)
- ALG12 (ALG12 alpha-1,6-mannosyltransferase)
- SHTN1 (shootin 1)
- PROM1 (prominin 1)
- ETF1 (eukaryotic translation termination factor 1)
- CRY2 (cryptochrome circadian regulator 2)
- RETREG2 (reticulophagy regulator family member 2)
- LIMCH1 (LIM and calponin homology domains 1)
- WFDC8 (WAP four-disulfide core domain 8)
- KAZN (kazrin, periplakin interacting protein)

Down-regulated or lower (157):
AASS, ABCD2, ABCF1, ACOX3, ACTL8, ACYP2, ADAM11, AGGF1, AICDA, AIPL1, ALG6, ALX3, AMDHD2, ANGPTL2, ANKRD10, ANO10, ANPEP, ANXA11, AOC1, AOC4P, AP3S2, AQP1, ARHGAP25, ARHGAP28, ARID5B,
ARL4D, ARPP19, ASMT, ATP2B3, AUP1, BABAM2, BAP1, BBS9, BID, BNIP3L, BRD4, C11orf71, CALM1, CALU, CAMK1G, CARMIL1, CASP10, CASP3, CCDC30, CCDC59, CCN2, CCND3, CCR2, CD6, CDH15,
CDK11A, CEP85, CFLAR, CHD7, CHD8, CHI3L1, CLDN11, CNOT4, COL9A2, COPE, COPS7A, COPS8, CORO1A, CREBBP, CRISP1, CSN3, CSNK1G1, CSNK2A1, CSTB, CSTF1, CTRL, CYLD, CYP27B1, CYP2A7, CYP3A43,
CYRIA, DAP, DARS1, DAXX, DDX4, DEPDC5, DHX34, DLAT, DLGAP1, DNAAF2, DNAJA3, DRAM1, DTNA, EDNRB, EED, EEF1E1, EIF4EBP1, ELAC1, EPB41L2, ESR1, FAM13A, FCHSD2, FDFT1, FFAR2, FGFR1,
FKBP4, FOXC2, FOXP3, GJB1, GTF2E2, GYS1, HAVCR1, HEG1, HFE, HOMER2, HROB, ICAM1, IPO13, JADE2, JMJD6, JPT2, KAT6A, KHDC4, KIF14, KLF9, KLHL21, LIPA, LYRM1, MAPKAPK2, MNAT1,
MTCL1, NMT1, NPR1, NPR2, NUS1P3, OXA1L, PAIP1, PPP1R17, PRCP, PSMD9, PSPH, PTK2B, PTPRF, RALA, RECK, REX1BD, SH3BP5, SMNDC1, SORBS3, SPAG7, ST6GAL1, STAT3, STAT5B, TCERG1, TMCO1,
TP53BP1, TRMT5, TWF2, WASHC5, XPO7, ZNF586, ZNF862

Gene set: CPC005 HA1E 6H-doxorubicin hydrochloride-10.0
